Set: PF-431396
Species: Homo sapiens
Database: Enrichr library Proteomics Drug Atlas 2023
Set type: proteins whose abundance changes after treatment with a compound
Resource: https://www.nature.com/articles/s41587-022-01539-0

Up-regulated or higher (144):
- RAB1A (RAB1A, member RAS oncogene family)
- FSIP2 (fibrous sheath interacting protein 2)
- SUPT4H1 (SPT4 homolog, DSIF elongation factor subunit)
- ERLIN2 (ER lipid raft associated 2)
- PPM1D (protein phosphatase, Mg2+/Mn2+ dependent 1D)
- RAB1B (RAB1B, member RAS oncogene family)
- JPT1 (Jupiter microtubule associated homolog 1)
- ATP6AP1 (ATPase H+ transporting accessory protein 1)
- LRP1 (LDL receptor related protein 1)
- COL17A1 (collagen type XVII alpha 1 chain)
- GDF15 (growth differentiation factor 15)
- PFN1 (profilin 1)
- LMNA (lamin A/C)
- GLUL (glutamate-ammonia ligase)
- VTA1 (vesicle trafficking 1)
- STMN1 (stathmin 1)
- SRSF6 (serine and arginine rich splicing factor 6)
- PGK1 (phosphoglycerate kinase 1)
- DAP (death associated protein)
- HMGB2 (high mobility group box 2)
- PABPC1 (poly(A) binding protein cytoplasmic 1)
- CHKB (choline kinase beta)
- SMTN (smoothelin)
- HSPA1A (heat shock protein family A (Hsp70) member 1A)
- CUL4B (cullin 4B)
- RNASE4 (ribonuclease A family member 4)
- DCPH1 (damage control phosphatase 1)
- SAP18 (Sin3A associated protein 18)
- H1-4 (H1.4 linker histone, cluster member)
- EEF1G (eukaryotic translation elongation factor 1 gamma)
- THBS1 (thrombospondin 1)
- NUCKS1 (nuclear casein kinase and cyclin dependent kinase substrate 1)
- UBE2I (ubiquitin conjugating enzyme E2 I)
- MCRIP1 (MAPK regulated corepressor interacting protein 1)
- SYTL2 (synaptotagmin like 2)
- ATAD3B (ATPase family AAA domain containing 3B)
- LIMK2 (LIM domain kinase 2)
- UBTF (upstream binding transcription factor)
- ARPC5 (actin related protein 2/3 complex subunit 5)
- EEF2 (eukaryotic translation elongation factor 2)
- CRYM (crystallin mu)
- F5 (coagulation factor V)
- KDELR2 (KDEL endoplasmic reticulum protein retention receptor 2)
- SSB (small RNA binding exonuclease protection factor La)
- IDH3B (isocitrate dehydrogenase (NAD(+)) 3 non-catalytic subunit beta)
- ARPP19 (cAMP regulated phosphoprotein 19)
- SEPTIN2 (septin 2)
- TMUB1 (transmembrane and ubiquitin like domain containing 1)
- SMN1 (survival of motor neuron 1, telomeric)
- TIMP3 (TIMP metallopeptidase inhibitor 3)
- ICAM5 (intercellular adhesion molecule 5)
- TOMM7 (translocase of outer mitochondrial membrane 7)
- PPP1R14B (protein phosphatase 1 regulatory inhibitor subunit 14B)
- MED26 (mediator complex subunit 26)
- PTPRD (protein tyrosine phosphatase receptor type D)
- CD2BP2 (CD2 cytoplasmic tail binding protein 2)
- HSPE1 (heat shock protein family E (Hsp10) member 1)
- COL14A1 (collagen type XIV alpha 1 chain)
- HMGN1 (high mobility group nucleosome binding domain 1)
- PRDX2 (peroxiredoxin 2)
- LBR (lamin B receptor)
- CCDC91 (coiled-coil domain containing 91)
- HNRNPR (heterogeneous nuclear ribonucleoprotein R)
- SGPL1 (sphingosine-1-phosphate lyase 1)
- FHIT (fragile histidine triad diadenosine triphosphatase)
- DPP7 (dipeptidyl peptidase 7)
- SORBS3 (sorbin and SH3 domain containing 3)
- DDX4 (DEAD-box helicase 4)
- XRCC5 (X-ray repair cross complementing 5)
- HSD17B10 (hydroxysteroid 17-beta dehydrogenase 10)
- PEX7 (peroxisomal biogenesis factor 7)
- CPN1 (carboxypeptidase N subunit 1)
- RIPK4 (receptor interacting serine/threonine kinase 4)
- TAGLN (transgelin)
- TK1 (thymidine kinase 1)
- IGFBP3 (insulin like growth factor binding protein 3)
- PTBP1 (polypyrimidine tract binding protein 1)
- ENTPD6 (ectonucleoside triphosphate diphosphohydrolase 6)
- ITGB8 (integrin subunit beta 8)
- ZNF746 (zinc finger protein 746)
- REEP5 (receptor accessory protein 5)
- CCT4 (chaperonin containing TCP1 subunit 4)
- NAP1L1 (nucleosome assembly protein 1 like 1)
- GPATCH2L (G-patch domain containing 2 like)
- LASP1 (LIM and SH3 protein 1)
- ENO1 (enolase 1)
- ACTB (actin beta)
- DCTD (dCMP deaminase)
- DNAH2 (dynein axonemal heavy chain 2)
- MRPL10 (mitochondrial ribosomal protein L10)
- MDH1 (malate dehydrogenase 1)
- EGR1 (early growth response 1)
- CARHSP1 (calcium regulated heat stable protein 1)
- TUBB1 (tubulin beta 1 class VI)
- FN1 (fibronectin 1)
- DBI (diazepam binding inhibitor, acyl-CoA binding protein)
- METRN (meteorin, glial cell differentiation regulator)
- VTN (vitronectin)
- PRMT5 (protein arginine methyltransferase 5)
- MGST1 (microsomal glutathione S-transferase 1)
- ARSB (arylsulfatase B)
- PTPRB (protein tyrosine phosphatase receptor type B)
- ADCK5 (aarF domain containing kinase 5)
- DDB1 (damage specific DNA binding protein 1)
- ADIRF (adipogenesis regulatory factor)
- F2 (coagulation factor II, thrombin)
- ADSL (adenylosuccinate lyase)
- CD81 (CD81 molecule)
- TP53 (tumor protein p53)
- GEM (GTP binding protein overexpressed in skeletal muscle)
- CCDC158 (coiled-coil domain containing 158)
- HNRNPC (heterogeneous nuclear ribonucleoprotein C)
- JMJD8 (jumonji domain containing 8)
- PLK2 (polo like kinase 2)
- ITGB1 (integrin subunit beta 1)
- ZNF296 (zinc finger protein 296)
- PIN1 (peptidylprolyl cis/trans isomerase, NIMA-interacting 1)
- JUN (Jun proto-oncogene, AP-1 transcription factor subunit)
- CCN1 (cellular communication network factor 1)
- IMMT (inner membrane mitochondrial protein)
- JUNB (JunB proto-oncogene, AP-1 transcription factor subunit)
- CKM (creatine kinase, M-type)
- SP100 (SP100 nuclear body protein)
- PER1 (period circadian regulator 1)
- ZNF503 (zinc finger protein 503)
- PCLO (piccolo presynaptic cytomatrix protein)
- ZDHHC2 (zDHHC palmitoyltransferase 2)
- HMGA2 (high mobility group AT-hook 2)
- PKM (pyruvate kinase M1/2)
- HMGB3 (high mobility group box 3)
- KDELR1 (KDEL endoplasmic reticulum protein retention receptor 1)
- QTRT1 (queuine tRNA-ribosyltransferase catalytic subunit 1)
- TNFRSF10D (TNF receptor superfamily member 10d)
- AXL (AXL receptor tyrosine kinase)
- ATF3 (activating transcription factor 3)
- C1QTNF3 (C1q and TNF related 3)
- EIF4A3 (eukaryotic translation initiation factor 4A3)
- RHOB (ras homolog family member B)
- ACO2 (aconitase 2)
- ANKRD36C (ankyrin repeat domain 36C)
- PTGES2 (prostaglandin E synthase 2)
- UNC80 (unc-80 subunit of NALCN channel complex)
- NOLC1 (nucleolar and coiled-body phosphoprotein 1)
- SARNP (SAP domain containing ribonucleoprotein)

Down-regulated or lower (146):
- RARA (retinoic acid receptor alpha)
- CEBPB (CCAAT enhancer binding protein beta)
- COL7A1 (collagen type VII alpha 1 chain)
- TTC31 (tetratricopeptide repeat domain 31)
- SURF6 (surfeit 6)
- CBX6 (chromobox 6)
- SPOPL (speckle type BTB/POZ protein like)
- YY1AP1 (YY1 associated protein 1)
- PJA2 (praja ring finger ubiquitin ligase 2)
- ATMIN (ATM interactor)
- CCDC59 (coiled-coil domain containing 59)
- GNL3 (G protein nucleolar 3)
- ZNF445 (zinc finger protein 445)
- POLDIP3 (DNA polymerase delta interacting protein 3)
- TNFAIP1 (TNF alpha induced protein 1)
- CDKN3 (cyclin dependent kinase inhibitor 3)
- MMADHC (metabolism of cobalamin associated D)
- SOX13 (SRY-box transcription factor 13)
- APPBP2 (amyloid beta precursor protein binding protein 2)
- ZBED5 (zinc finger BED-type containing 5)
- ZNF770 (zinc finger protein 770)
- ZUP1 (zinc finger containing ubiquitin peptidase 1)
- CCNA1 (cyclin A1)
- ZNF91 (zinc finger protein 91)
- DUSP6 (dual specificity phosphatase 6)
- GPRASP2 (G protein-coupled receptor associated sorting protein 2)
- PHLPP1 (PH domain and leucine rich repeat protein phosphatase 1)
- RBM23 (RNA binding motif protein 23)
- DNAJC15 (DnaJ heat shock protein family (Hsp40) member C15)
- SPATA2L (spermatogenesis associated 2 like)
- AMD1 (adenosylmethionine decarboxylase 1)
- TFAP4 (transcription factor AP-4)
- ODC1 (ornithine decarboxylase 1)
- GNL2 (G protein nucleolar 2)
- SYTL3 (synaptotagmin like 3)
- PCMTD2 (protein-L-isoaspartate (D-aspartate) O-methyltransferase domain containing 2)
- KLHL9 (kelch like family member 9)
- RNF115 (ring finger protein 115)
- PHLDA1 (pleckstrin homology like domain family A member 1)
- PDE4B (phosphodiesterase 4B)
- BUB1 (BUB1 mitotic checkpoint serine/threonine kinase)
- FBXO5 (F-box protein 5)
- NCKAP5L (NCK associated protein 5 like)
- N4BP2L2 (NEDD4 binding protein 2 like 2)
- ZNF627 (zinc finger protein 627)
- RFWD3 (ring finger and WD repeat domain 3)
- AURKA (aurora kinase A)
- PRSS8 (serine protease 8)
- ZSCAN29 (zinc finger and SCAN domain containing 29)
- POLH (DNA polymerase eta)
- DUSP4 (dual specificity phosphatase 4)
- KIFC1 (kinesin family member C1)
- PRELID3B (PRELI domain containing 3B)
- ZCCHC9 (zinc finger CCHC-type containing 9)
- ARHGAP11A (Rho GTPase activating protein 11A)
- PPRC1 (PPARG related coactivator 1)
- TNFRSF21 (TNF receptor superfamily member 21)
- FAM199X (family with sequence similarity 199, X-linked)
- HNRNPA1 (heterogeneous nuclear ribonucleoprotein A1)
- MCM10 (minichromosome maintenance 10 replication initiation factor)
- CCDC137 (coiled-coil domain containing 137)
- GATA6 (GATA binding protein 6)
- TNFRSF12A (TNF receptor superfamily member 12A)
- PMS1 (PMS1 homolog 1, mismatch repair system component)
- CHTOP (chromatin target of PRMT1)
- HMGCR (3-hydroxy-3-methylglutaryl-CoA reductase)
- ZNRF1 (zinc and ring finger 1)
- FYTTD1 (forty-two-three domain containing 1)
- ZNF696 (zinc finger protein 696)
- ELF3 (E74 like ETS transcription factor 3)
- DDX56 (DEAD-box helicase 56)
- BBS10 (Bardet-Biedl syndrome 10)
- NOP16 (NOP16 nucleolar protein)
- GMNN (geminin DNA replication inhibitor)
- TGIF1 (TGFB induced factor homeobox 1)
- ZNF217 (zinc finger protein 217)
- MAP3K1 (mitogen-activated protein kinase kinase kinase 1)
- ALKBH7 (alkB homolog 7, RNA demethylase)
- TTLL4 (tubulin tyrosine ligase like 4)
- DUSP5 (dual specificity phosphatase 5)
- CCNA2 (cyclin A2)
- MAGEF1 (MAGE family member F1)
- PIAS4 (protein inhibitor of activated STAT 4)
- ZFAND5 (zinc finger AN1-type containing 5)
- TFDP2 (transcription factor Dp-2)
- MSANTD4 (Myb/SANT DNA binding domain containing 4 with coiled-coils)
- NSA2 (NSA2 ribosome biogenesis factor)
- UBE2W (ubiquitin conjugating enzyme E2 W)
- KLF4 (KLF transcription factor 4)
- ESCO2 (establishment of sister chromatid cohesion N-acetyltransferase 2)
- TCF12 (transcription factor 12)
- DZIP3 (DAZ interacting zinc finger protein 3)
- TPGS1 (tubulin polyglutamylase complex subunit 1)
- FRMD6 (FERM domain containing 6)
- ZNF483 (zinc finger protein 483)
- FNIP1 (folliculin interacting protein 1)
- SHQ1 (SHQ1, H/ACA ribonucleoprotein assembly factor)
- ZNF557 (zinc finger protein 557)
- MLPH (melanophilin)
- ZIC2 (Zic family zinc finger 2)
- ZBED2 (zinc finger BED-type containing 2)
- STK17A (serine/threonine kinase 17a)
- TCEANC2 (transcription elongation factor A N-terminal and central domain containing 2)
- RPF1 (ribosome production factor 1 homolog)
- AXIN2 (axin 2)
- SMAD1 (SMAD family member 1)
- DEPDC1 (DEP domain containing 1)
- ZC3H3 (zinc finger CCCH-type containing 3)
- FZR1 (fizzy and cell division cycle 20 related 1)
- ARHGEF3 (Rho guanine nucleotide exchange factor 3)
- JARID2 (jumonji and AT-rich interaction domain containing 2)
- KIF18B (kinesin family member 18B)
- ZBTB8A (zinc finger and BTB domain containing 8A)
- TRAIP (TRAF interacting protein)
- HOXB4 (homeobox B4)
- UBE2J2 (ubiquitin conjugating enzyme E2 J2)
- OBI1 (ORC ubiquitin ligase 1)
- ANKEF1 (ankyrin repeat and EF-hand domain containing 1)
- HSF2 (heat shock transcription factor 2)
- HERPUD1 (homocysteine inducible ER protein with ubiquitin like domain 1)
- TIGD5 (tigger transposable element derived 5)
- EHF (ETS homologous factor)
- UTP14A (UTP14A small subunit processome component)
- TNS4 (tensin 4)
- SOX12 (SRY-box transcription factor 12)
- RBIS (ribosomal biogenesis factor)
- SOX4 (SRY-box transcription factor 4)
- SGO2 (shugoshin 2)
- CFAP97 (cilia and flagella associated protein 97)
- KIF18A (kinesin family member 18A)
- NOP53 (NOP53 ribosome biogenesis factor)
- KLF13 (KLF transcription factor 13)
- TMEM200A (transmembrane protein 200A)
- KMT5A (lysine methyltransferase 5A)
- RESF1 (retroelement silencing factor 1)
- JAG1 (jagged canonical Notch ligand 1)
- CDC25B (cell division cycle 25B)
- CDC20 (cell division cycle 20)
- USP54 (ubiquitin specific peptidase 54)
- REST (RE1 silencing transcription factor)
- PSRC1 (proline and serine rich coiled-coil 1)
- DERPC (DERPC proline and glycine rich nuclear protein)
- ZNF799 (zinc finger protein 799)
- CDC6 (cell division cycle 6)
- FAM20C (FAM20C golgi associated secretory pathway kinase)
- CCNF (cyclin F)
